Organism: Homo sapiens
Source: Harmonizome dataset LINCS L1000 CMAP Chemical Perturbation Consensus Signatures
Set type: small molecule perturbation
Association: gene-small molecule associations by differential expression of gene following small molecule perturbation
Measurement: gene expression by L1000 assay

Increased expression (228):
ERBB4, ZNF692, MFHAS1, GSPT2, VAV3, OXSR1, S100PBP, FBXO34, TLN2, DLGAP5, SLC27A3, CFL1, FUT8, IL4R, IDO1, P2RX1, PLS1, SYN3, TSPYL5, CAPN1, AUTS2, LAMC1, NLRP3, RFX7, ST3GAL6,
ADA, KLHL9, NUP133, DNAJC13, CMAHP, MIS18BP1, PIK3CG, SUGP2, DGKI, MAPK6, WNT2B, KAT6B, ANGPT1, FBXL4, SLC15A2, RTF1, ROR1, TSPOAP1, RPS24, SYCP1, EHD3, MNDA, MLLT3, GFI1B, INTS3,
PCF11, SVIL, TESPA1, ZZZ3, RPP38, TARDBP, BCL2L14, DRD1, KRAS, IRAK3, RNF44, RPH3A, TAF5L, TNS3, EDEM3, PRKCI, LDHB, SAMSN1, C2orf68, NOL11, RREB1, MAN2A2, MEIS1, TCEAL4, RGN,
LRRC8D, SEM1, USP25, PRC1, SQOR, JCAD, ARID4A, TRIM24, PTPRD, TUT4, SATB1, KIF2C, USP24, MAP2K4, MYO10, MYLK, NANOG, SENP6, USP32P2, KIAA0586, DNAAF2, SPTA1, FTH1, TASL, FPR2,
DFFB, MAML1, SP4, CDYL, PATZ1, NINJ2, PLCB4, CDC42EP3, KCNA3, ARHGAP26, CEP43, IPCEF1, NOL9, MS4A2, EPS15, ALOX5AP, SLC35E2B, CEACAM6, ADGRL2, PADI4, KANK1, POLD3, GALK2, SRRM1, CSPP1,
NSD2, PHKB, MAN1A2, SCARF1, KMT5B, AMT, N4BP1, TCEA1, SPDL1, MGAM, NABP1, ITGA8, NSMAF, KCNJ15, BORA, TBC1D9B, AQR, LRRK1, CEP192, EIF4ENIF1, PUDP, ATP10A, SLC2A1, ARID3A, RPL7A,
AGTPBP1, MTM1, SCN3A, TLR7, CSF3R, FOCAD, PURA, RNF111, PIBF1, ZNF512B, ATF7IP, TCERG1, FCHSD2, SAXO6, FNBP1, SPIN1, ZNF257, TMCC2, NFAT5, KCNA5, FPR1, LRP8, MYO5C, MGAT2, MALT1,
PFN2, POU4F2, SIRPB1, CYTIP, CCND1, MPP1, STRN3, LRP6, FOLR1, LMO7, STIL, CRHBP, RPAP2, PDS5B, CSTF3, CTNND1, ANKRD6, ANKRD46, PELI2, PGM1, LNPEP, APC, RRAGA, GPSM2, NECTIN3,
SERPINB1, NCAPD3, HIC2, NDRG3, L1TD1, URB2, BUB1, DENND5A, PLEK, LARS2, OBI1, ZNF22, MORF4L2, RRP1B, CLINT1, HMGXB4, SLC38A10, CDH6, ARID3B, CREB3L1, ZNHIT6, TUBGCP3, HERC3, STS, FGF7,
CALB1, MAMLD1, RPAP1

Decreased expression (265):
CST6, CIDEA, TIMP2, SCCPDH, MAPK3, BAG1, HSD17B2, CIB2, MXD4, IL17RC, GSTT1, ECH1, EIF4A1, COL9A3, SERPINA3, TBX1, ORMDL2, H2AC13, CITED1, ZNF440, GNAI2, YIPF3, NOS3, SLC25A1, ATP6V0B,
PRKAG1, CAMK1, TMEM208, PDCD6, FZD9, MAP3K3, MARCHF6, IGFLR1, TLE3, ILKAP, ANKLE2, BCAP31, NPPC, RAMP3, AMHR2, RAMP2, RHOC, SLC25A20, SPHK1, PDE2A, ACADS, PLXNA3, NKX2-5, ARF5, ZSCAN2,
GOLM1, GSN, ABCD1, ADAM15, STARD3, ZNHIT1, ABCA12, MARK2, TRPM8, NEUROG3, PRDM13, PHYH, GLB1, APOE, BCL7C, PAX3, MDK, LGALSL, ANGPT2, C1QL1, MSX1, ATP6AP1, AP5Z1, CREB3, SLC38A7,
RAC3, ATP6V1F, TRAF4, UBE2M, SH3BGRL3, LAGE3, THBS3, RAB40B, CD36, ACVRL1, TEX28, AUP1, PAGE1, FUS, GPR137B, AZGP1, HLA-C, EDN3, PGAP6, VKORC1, UNC119, AQP7, POR, PSPN, AKR7A3,
CDK5, LMBR1L, PEG10, CHRNA9, LMF2, CASZ1, PTPRH, CYTH2, PPP4C, HYAL2, MPV17, ZNF771, TCIRG1, CTNS, CDSN, PLP2, DLX4, FZD8, H2AC14, KLHL25, ACSM1, TWIST1, PCDHA10, STK25, COL9A1,
PMVK, MIA, ANTXR1, RRP7A, TP53AIP1, PODXL2, GJC1, SNED1, NCBP2, NAGK, PLEKHA1, GBA1LP, NKAIN1, ATP6V0C, PEX2, UBFD1, HDAC11, NAA10, ZDHHC14, LORICRIN, ATG4B, CDKN1A, SCARB2, SDC2, ANG,
SCAMP3, BLTP2, CTSA, ATF6B, PMCH, OSBPL7, MPDU1, CEMIP2, DNAJC22, CTSD, FLVCR2, MAP4K1, ACE, NFIB, PDCD1, FADS3, LCN1, CD72, HTR1A, RNF24, KLHL36, FBXL15, REM1, SP110, ZNF343,
KCNK13, TYMP, PPP2R1A, SSTR1, GUCY2D, SLIT1, DHX58, SYNGR4, IRX4, SLC39A1, MLN, C22orf31, ACSL3, GLT8D2, SDHAP1, AP4M1, AKT1, ZNF586, NDUFAF3, EPO, TAOK2, KLHDC4, GPD1, DSC1, MNMIP1,
MAFK, BCKDK, GDNF, SLC6A7, EFNA3, GADD45G, TWF2, RELB, CLEC10A, TIE1, ECHS1, PIP5K1A, GPR68, MGMT, NECAB3, HIRIP3, RNFT2, RNF5, GUCY1B2, MATN4, NAGA, TREX2, PSMD13, IL17B, S100A4,
PCSK6, PAPSS2, CT55, TM7SF2, TUBA3D, GPX4, MYH7, WIF1, AP1B1, DNASE1L2, LYPLA2, MYCNOS, RPS6KA1, GTF2H4, MAP3K10, RASSF1, SHTN1, CD63, GPS1, SGK2, AMDHD2, ATP6V0D1, TM4SF5, PPP1R37, GMPPA,
ELOVL4, WNT11, BBS10, HAGH, LANCL2, ARHGEF5, HLA-G, NELL2, KRT33A, RPS9, CCDC70, CRY1, ROR2, PSMC4, FGF3

Gene list: BRD-K29218981
